Organism: Homo sapiens
Source: Enrichr library LINCS L1000 Chem Pert
Set type: genes differentially expressed after treatment with a drug or compound
Resource: https://clue.io/

Up-regulated or higher (23):
- ABAT (4-aminobutyrate aminotransferase)
- CCN1 (cellular communication network factor 1)
- CCN2 (cellular communication network factor 2)
- CES1 (carboxylesterase 1)
- ELANE (elastase, neutrophil expressed)
- GREM1 (gremlin 1, DAN family BMP antagonist)
- HERC6 (HECT and RLD domain containing E3 ubiquitin protein ligase family member 6)
- HIRA (histone cell cycle regulator)
- HLA-DPA1 (major histocompatibility complex, class II, DP alpha 1)
- IFI27 (interferon alpha inducible protein 27)
- IFIT1 (interferon induced protein with tetratricopeptide repeats 1)
- IRS1 (insulin receptor substrate 1)
- ISG15 (ISG15 ubiquitin like modifier)
- MATN2 (matrilin 2)
- MT1E (metallothionein 1E)
- NFIL3 (nuclear factor, interleukin 3 regulated)
- PCDH9 (protocadherin 9)
- RABEP2 (rabaptin, RAB GTPase binding effector protein 2)
- RGCC (regulator of cell cycle)
- SPTAN1 (spectrin alpha, non-erythrocytic 1)
- ST6GALNAC2 (ST6 N-acetylgalactosaminide alpha-2,6-sialyltransferase 2)
- TIMP3 (TIMP metallopeptidase inhibitor 3)
- ZDHHC11 (zDHHC palmitoyltransferase 11)

Down-regulated or lower (30):
ADGRE5, AK4, AKR1B10, AKR1C3, B4GALT1, BIN1, CDK1, CRYAB, DAPK1, DLK1, FABP7, GPX3, HOXA10, IL13RA2, IL6ST, LTF, MDK, MYBPC1, PTGES, RFC2, RPS5, SERPINB9, SET, SOD2, SUB1,
TCIM, TFPI2, TNFAIP2, TOP2A, VCAM1

Set: LJP009 HT29 24H-GSK1059615-10
